Organism: Homo sapiens
Source: Harmonizome dataset CMAP Signatures of Differentially Expressed Genes for Small Molecules
Set type: small molecule perturbation
Association: gene-small molecule associations by differential expression of gene following small molecule perturbation
Measurement: gene expression by microarray

Increased expression (99):
MYL12A, STAM2, SRSF10, PLSCR4, AAAS, GRAMD4, CAPN10, TRIM2, LRRC40, HNMT, BMP2, DAZAP2, EIF4E, CEP290, ACAA2, FSCN1, ZNF358, FAT4, XRCC4, RPL13P5, PAFAH2, TTC38, THAP1, TADA2A, DLEU2,
CHAF1A, PDHA1, CXCL12, RPL23AP32, MTMR9, RARS1, DUS4L, PAQR3, PGAP1, ARHGAP26, DEPP1, FAM117A, IL1RAP, RAD23B, RAB27A, SLC38A6, FSD1, MAP3K4, TNS2, EVI5, GPR107, TBX2, NLE1, CDC37L1, TPK1,
VPS37A, IKZF5, TCF7L2, KIAA0319L, ARTN, CEP57, RRP12, PCDH1, ABCB9, ARF6, LYPD3, BCL6, PIK3R2, STK16, SAMSN1, HLA-DPA1, DCPH1, ME1, RC3H2, ITPR2, CLTB, CLCC1, ACVR1, CXCL5, ZNF468,
SLC25A44, ZNF592, FCHSD2, RCBTB2, SS18, ZNF205, BABAM2, ELOVL4, AP3S2, CCPG1, ABCA1, CSGALNACT2, ZFYVE9, SOCS6, SMG7, HMOX2, CEP68, ID2, BBS4, DMAC2L, ASB1, TAF5L, TM2D1, SYNGR1

Decreased expression (97):
ADAM15, AGBL5, AGPAT3, ALG12, AP4M1, ASAP1-IT1, ASTE1, ATP8B2, B4GALT2, BBOF1, BDNF, BIN3, BTBD2, C8ORF60, CCDC85C, CCN2, CCNT1, CEP97, CHMP6, DCUN1D2, DHRS9, DNASE1L1, DUSP8, EDC3, EDN1,
EFNA3, ELP3, EN2, EXOC5, FAIM, FAM53B, FARP2, FKBP10, GALK1, GALT, GLDC, H2AC14, HDAC7, HLA-J, IL1RAPL2, KCTD15, KIAA0894, KIF13B, LIF, LRP5L, MAGEF1, MED9, MNX1, MOGS, MOSPD3,
MRPS34, MYLK, NALF1, NDUFA1, NID2, NINL, NOTCH1, NPM3, NR1H3, NR2C2, ODF2, PCOLCE, PDK1, PILRB, PLEKHB1, PMCH, PSKH1, PTGS2, PTPN14, PTTG3P, PYCR3, RAC3, RBM42, RNF121, RPS17P5,
SIRT2, SLC25A22, SLC41A3, SNAPC2, SNHG20, SOX12, STARD3, TAF15, TBC1D2, TINAGL1, TM7SF2, TMEM8B, TPRA1, TTPAL, TUBA3C, TUBG2, UAP1L1, URM1, ZMAT5, ZNF571, ZNF629, ZNF747

Gene list: atracurium besilate-1824
